# GSE201882,GSE201883 3 V 2 INTERFERON GAMMA MOUSE

Organism: Mus musculus
Source: Enrichr library RummaGEO DrugPerturbations 2025
Set type: genes differentially expressed after treatment with a drug or compound
Resource: https://rummageo.com/

Up-regulated or higher (108):
- Parp14 (poly (ADP-ribose) polymerase family, member 14)
- Parp9 (poly (ADP-ribose) polymerase family, member 9)
- Cmpk2 (cytidine/uridine monophosphate kinase 2)
- Nlrc5 (NLR family, CARD domain containing 5)
- Znfx1 (zinc finger, NFX1-type containing 1)
- Ripk1 (receptor (TNFRSF)-interacting serine-threonine kinase 1)
- Tap2 (transporter 2, ATP-binding cassette, sub-family B (MDR/TAP))
- Stc1 (stanniocalcin 1)
- Bmp2k (BMP2 inducible kinase)
- Irf1 (interferon regulatory factor 1)
- Il18r1 (interleukin 18 receptor 1)
- Slitrk2 (SLIT and NTRK-like family, member 2)
- Nmi (N-myc (and STAT) interactor)
- Chsy1 (chondroitin sulfate synthase 1)
- Tceanc2 (transcription elongation factor A (SII) N-terminal and central domain containing 2)
- Cox5a (cytochrome c oxidase subunit 5A)
- Nampt (nicotinamide phosphoribosyltransferase)
- Mapt (microtubule-associated protein tau)
- Fxyd1 (FXYD domain-containing ion transport regulator 1)
- Tbkbp1 (TBK1 binding protein 1)
- Aacs (acetoacetyl-CoA synthetase)
- Plscr2 (phospholipid scramblase 2)
- Adam33 (a disintegrin and metallopeptidase domain 33)
- Jun (Jun proto-oncogene, AP-1 transcription factor subunit)
- Trim25 (tripartite motif-containing 25)
- Pthlh (parathyroid hormone-like peptide)
- Tnfaip8 (tumor necrosis factor, alpha-induced protein 8)
- Lmo4 (LIM domain only 4)
- Atf3 (activating transcription factor 3)
- Slc8b1 (solute carrier family 8 (sodium/lithium/calcium exchanger), member B1)
- Eif2ak2 (eukaryotic translation initiation factor 2-alpha kinase 2)
- Il18rap (interleukin 18 receptor accessory protein)
- Tlr3 (toll-like receptor 3)
- Apol6 (apolipoprotein L 6)
- Pdgfc (platelet-derived growth factor, C polypeptide)
- Csrnp1 (cysteine-serine-rich nuclear protein 1)
- Sec13 (SEC13 homolog, nuclear pore and COPII coat complex component)
- Samhd1 (SAM domain and HD domain, 1)
- Hspa2 (heat shock protein family A (Hsp70) member 2)
- Parp3 (poly (ADP-ribose) polymerase family, member 3)
- Rtp4 (receptor transporter protein 4)
- Parp10 (poly (ADP-ribose) polymerase family, member 10)
- Stat1 (signal transducer and activator of transcription 1)
- Arid5a (AT-rich interaction domain 5A)
- Cd14 (CD14 antigen)
- Adamts3 (ADAM metallopeptidase with thrombospondin type 1 motif 3)
- Pde6d (phosphodiesterase 6D, cGMP-specific, rod, delta)
- Plekhm1 (pleckstrin homology and RUN domain containing M1)
- Mtfr2 (mitochondrial fission regulator 2)
- Socs1 (suppressor of cytokine signaling 1)
- Ciita (class II transactivator)
- Batf2 (basic leucine zipper transcription factor, ATF-like 2)
- Igf2bp1 (insulin-like growth factor 2 mRNA binding protein 1)
- Pacsin1 (protein kinase C and casein kinase substrate in neurons 1)
- Trim21 (tripartite motif-containing 21)
- Rgs20 (regulator of G-protein signaling 20)
- Plau (plasminogen activator, urokinase)
- Tifa (TRAF-interacting protein with forkhead-associated domain)
- Stat3 (signal transducer and activator of transcription 3)
- Foxred1 (FAD-dependent oxidoreductase domain containing 1)
- Smim40 (small integral membrane protein 40)
- Abhd11 (abhydrolase domain containing 11)
- Bambi (BMP and activin membrane-bound inhibitor)
- Gda (guanine deaminase)
- Ubd (ubiquitin D)
- Tap1 (transporter 1, ATP-binding cassette, sub-family B (MDR/TAP))
- Irf8 (interferon regulatory factor 8)
- Art3 (ADP-ribosyltransferase 3)
- Prdm1 (PR domain containing 1, with ZNF domain)
- Myd88 (myeloid differentiation primary response gene 88)
- Ifit2 (interferon-induced protein with tetratricopeptide repeats 2)
- Zbtb7c (zinc finger and BTB domain containing 7C)
- Cxcl9 (C-X-C motif chemokine ligand 9)
- Rnf144b (ring finger protein 144B)
- Cd274 (CD274 antigen)
- Chst2 (carbohydrate sulfotransferase 2)
- Crem (cAMP responsive element modulator)
- Ube2l6 (ubiquitin-conjugating enzyme E2L 6)
- Cx3cl1 (C-X3-C motif chemokine ligand 1)
- Rnf122 (ring finger protein 122)
- Ell (elongation factor RNA polymerase II)
- Ampd2 (adenosine monophosphate deaminase 2)
- Rpl18 (ribosomal protein L18)
- Psmb9 (proteasome (prosome, macropain) subunit, beta type 9 (large multifunctional peptidase 2))
- Pik3r1 (phosphoinositide-3-kinase regulatory subunit 1)
- Rbm47 (RNA binding motif protein 47)
- Eif4a1 (eukaryotic translation initiation factor 4A1)
- Rnf213 (ring finger protein 213)
- Aebp2 (AE binding protein 2)
- Gna13 (guanine nucleotide binding protein, alpha 13)
- Map3k8 (mitogen-activated protein kinase kinase kinase 8)
- Dusp5 (dual specificity phosphatase 5)
- Tnfsf10 (tumor necrosis factor (ligand) superfamily, member 10)
- Stat2 (signal transducer and activator of transcription 2)
- Irf2 (interferon regulatory factor 2)
- Il15ra (interleukin 15 receptor, alpha chain)
- Stxbp5 (syntaxin binding protein 5 (tomosyn))
- Dtx3l (deltex 3-like, E3 ubiquitin ligase)
- Sting1 (stimulator of interferon response cGAMP interactor 1)
- Fas (Fas cell surface death receptor)
- Tmem222 (transmembrane protein 222)
- Rsad2 (radical S-adenosyl methionine domain containing 2)
- Hipk2 (homeodomain interacting protein kinase 2)
- Plgrkt (plasminogen receptor, C-terminal lysine transmembrane protein)
- Parp12 (poly (ADP-ribose) polymerase family, member 12)
- Cd22 (CD22 antigen)
- Xaf1 (XIAP associated factor 1)
- Cttnbp2nl (CTTNBP2 N-terminal like)

Down-regulated or lower (17):
- Ccr10 (C-C motif chemokine receptor 10)
- Foxq1 (forkhead box Q1)
- Gpx3 (glutathione peroxidase 3)
- H2ac19 (H2A clustered histone 19)
- Ints6l (integrator complex subunit 6 like)
- Jag1 (jagged 1)
- Kcnn4 (potassium intermediate/small conductance calcium-activated channel, subfamily N, member 4)
- Klf4 (Kruppel-like transcription factor 4 (gut))
- Liph (lipase H)
- LTO1 (ABCE maturation factor)
- Mafb (MAF bZIP transcription factor B)
- Map1s (microtubule-associated protein 1S)
- Map3k9 (mitogen-activated protein kinase kinase kinase 9)
- Ogg1 (8-oxoguanine DNA-glycosylase 1)
- Sh3yl1 (Sh3 domain YSC-like 1)
- Timm8a1 (translocase of inner mitochondrial membrane 8A1)
- Trib2 (tribbles pseudokinase 2)

Study: GSE201882, GSE201883
